Organism: Mus musculus
Source: Enrichr library HDSigDB Mouse 2021
Set type: gene signatures collected for Huntington's disease research
Resource: https://www.hdinhd.org/

Genes (273):
Abca1, Abca2, Abca7, Abcb7, Ablim3, Acaca, Acad9, Acadsb, Adcy10, Adgra3, Adgrg2, Agps, Anapc1, Ankfy1, Ankrd27, Ankrd42, Ankrd61, Ano1, Ap3s2, Appbp2, Arfgef2, Arhgef10, Arhgef37, Arl5a, Armcx4,
Armh4, Asb1, Asxl3, Ate1, Atl3, Atm, Atp6v1a, Baz2b, Bbx, Bicd1, Btbd9, Cand1, Cast, Cblb, Ccdc157, Ccdc39, Ccdc50, Cdc42bpa, Cdh12, Cdh2, Cds2, Cemip2, Cep135, Cep192, Cep97,
Cfap61, Cfap69, Chd3, Chd5, Chl1, Clasp2, Cntn1, Cntn2, Cntrl, Cog5, Col25a1, Col4a4, Copa, Cr1l, Crb1, Creb3l2, Crebl2, Ctps2, Cyb5d1, Cyfip1, Cyp4x1, Dcaf5, Dcbld2, Dlg5, Dnajc18,
Dnajc27, Dnajc6, Dock9, Dpp10, Dpyd, Dpysl3, Dubr, Ebf2, Ehbp1, Eif1ax, Eif2ak4, Eif4g3, Eml6, Enah, Epb41l4b, Epm2aip1, Erlec1, Ermp1, Exoc1, Exoc6b, F8, Faf2, Fam169a, Fam199x, Far2,
Fat1, Faxc, Flvcr1, Fmn2, Folh1, Frs2, Gab2, Gabrb2, Gmps, Gnaq, Gnl3l, Gnptab, Gpd2, Gprasp1, Grik4, Grm8, Gtf3c3, Hecw1, Herc3, Hhip, Hjurp, Hltf, Hrh2, Hus1, Iffo2,
Ift80, Ift88, Igsf3, Ikzf2, Insyn2b, Ireb2, Itch, Itprid2, Kank1, Kcnh8, Kif16b, Kif21a, Kif26b, Kif3a, Klhdc10, Klhl20, Kmt5b, Lama2, Lhfpl3, Lifr, Lin9, Lpin2, Lrrn1, Magi1, Map3k7,
Mapk10, Mapk9, Marchf1, Mcph1, Mfsd6, Miat, Mir491, Mpdz, Mrgpre, Mrps5, Mtm1, Mtss1, Mybl1, N4bp2, Ndst3, Nek1, Nek7, Neo1, Nexmif, Nf1, Nhs, Nkrf, Npat, Nrxn1, Ogfod1,
Otud7b, Pafah1b1, Pah, Pak3, Parp8, Pbrm1, Pcdh15, Pcdh19, Pcdha3, Pcdha5, Pcdha6, Pcdha7, Pcdha8, Pcdhb17, Pcdhb2, Phlpp2, Pigk, Plagl1, Plcxd2, Plekhm3, Plxnb3, Polr1a, Polr3a, Pomt2, Ppp1r26,
Ppp2r3a, Ppp2r5e, Prepl, Prkdc, Prrg3, Prune2, Qser1, Rb1, Rb1cc1, Rcan3, Rdx, Rev3l, Rfc1, Ric3, Rlim, Ro60, Rrm1, Rufy3, Sarm1, Scarb2, Sema3d, Sema4d, Setbp1, Siah3, Sim2,
Slc12a2, Slc16a14, Slc16a5, Slc25a36, Slc36a4, Slc44a5, Slc4a2, Slit2, Sntb1, Sod2, Stag2, Stk36, Stt3a, Stxbp4, Sulf2, Synj1, Tbc1d1, Tbc1d12, Tbc1d8b, Tbc1d9, Tcf12, Tcp11l1, Tmem196, Tmppe, Trak2,
Trim66, Trpm2, Trpm7, Trpv2, Tspyl4, Ube4a, Upp2, Usp13, Usp29, Usp46, Utp20, Vezf1, Vps36, Vps8, Washc4, Wrn, Xiap, Xpo6, Yipf6, Zc3hav1, Zdhhc20, Zmym4, Zranb3

Set: Striatum RNA M39 Module (Orangered4) PMID26900923
Study: PMID:26900923
